Organism: Homo sapiens
Source: Enrichr library HDSigDB Human 2021
Set type: gene signatures collected for Huntington's disease research
Resource: https://www.hdinhd.org/

Genes (387):
VIPR1 LRCH4 PABPC1L TMEM234 MICALL2 ULK3 CARD14 LRRC37A2 PNPLA7 ZNF746 TMEM175 CENATAC AMDHD2 DDX51 LILRB2 DNAH17 NUTM2A MC1R TMEM138 TRMT1 LRP5 LRRC45 PLA2G4B L3MBTL1 RFNG
TMEM191B OVGP1 KHDC4 TONSL FKBP11 WBP1 WASH2P CFP SIRT7 PPP1R12C AP5Z1 MUC1 CATSPERQ CYP27B1 CIMAP1B TMEM259 TRMU ABCA7 CLCN6 ATP2A1 CSAD ZDHHC8 MYH3 AFG3L1P SAMD11
SMTN NUTM2E NAIP TROAP MXD3 LRRC37B REC8 FCSK MST1 COX20 PTCH2 LILRA3 VILL SULT1A4 RBM14 PHKG2 ZNF276 TNFRSF25 SLC25A27 CES3 TSPYL2 INPP5J DLG4 GNPTG UCP3
TMEM86B DMPK NAPSA MEF2B UCKL1 CAPN15 TREX2 PIF1 RBFOX3 SAPCD1 CDH24 SNHG20 LPAR2 ITIH4 HOXA-AS3 RHBDF1 HSPB9 NUTM2B ANKRD13D FGF17 SLC25A35 CCDC150 WASHC1 MINK1 HOXA3
RRP7A PCSK4 PRR22 SRPK3 NLGN2 CYP2D7 ABCD4 DGCR8 LPIN3 ALKBH6 PNN SPNS2 CRTC1 SLC26A6 LRRC37A WASH3P ATAD3C CSNK1D VPS9D1 ANAPC2 NSUN5P2 CDK11B IDUA SNHG3 CLDN15
ANKS3 DERL3 HOXA4 UBAP1L NUTM2G MXRA8 HGS STX1A GP1BA PLIN4 CYP2D6 KCNJ14 HCN3 IZUMO4 HOXD9 LILRB5 ZBTB48 CACNG8 VAMP1 ISG20 LZTR1 LGALS8 MCRIP2 CNKSR1 BRICD5
ARFRP1 PARP6 PHKG1 PAXX GALT MMP25 ATAT1 TRPV1 TMEM145 AOC3 IRF9 SETD6 DRC3 TAGLN MIIP ANKRD10 TMPRSS6 DUS3L LILRB1 RBM14-RBM4 INPP5E IKBKG ECM1 CAMTA2 ENO3
HEMK1 GRIN2C PROCA1 SULT1A1 COL11A2 SPMIP1 MROH1 LILRA6 CARD9 RELT AMY2A ASIC3 TEPSIN PLXNA3 ECHDC2 LINC01089 TMEM91 TMEM191C LTK SLC16A8 SPRN MAFG SPATA20 ASPSCR1 GDPD3
FGFR3 RABL6 POLN PIGQ LILRA1 NDOR1 HLA-DOB BTNL9 KIF18B TBKBP1 ZMYND10 LGALS9C TOR4A SPACA6 SNHG7 CEACAM19 ULK1 TRABD SLC25A16 RSKR GNB3 SGSM2 GRIN3B SPG7 SH3YL1
MAPK12 ARHGAP33 LRIT3 PCED1A MNMIP1 AGAP1 CYP2E1 U2AF1L4 CLCN2 SULT1A3 PNKP HOXA11-AS TEDC1 TMCO6 TRIM50 ZDHHC11B ACTA1 JMJD7-PLA2G4B TUBG2 CEL LGALS9B ARRDC1 BAIAP3 TAF1D WASH4P
CIC NAGK CYTH2 FN3K GUCY1B2 TRAPPC14 LAT LGALS9 ATXN7L2 CLASRP RSRP1 ANKLE1 MICAL1 LEAP2 SMAD6 ZNF512B NEURL4 SH2B1 ZGLP1 AMY1A WDR62 MRNIP E4F1 NLGN3 PPP1R3E
IL18BP THUMPD3-AS1 DMAP1 RAD9A PUS1 CFAP44 C2CD2L MCOLN3 DOK3 LMNTD2 TGM1 HOXD10 PGAP3 LRRC37A3 HEXD CARMIL2 MSANTD2 BORCS8-MEF2B CLK2 PAQR6 LTBP3 SLC27A3 NUTM2F PHYKPL MASP2
TMEM198B CCDC24 MST1L TJAP1 PRKRIP1 AMY1C TNFRSF13C MCOLN1 RRP7BP AMY1B PMFBP1 U2AF1 SMPD3 CALML4 AGER NHLH1 LIN37 PLA2G6 AMY2B ATAD3B S100A1 LRRC14 ELMO3 MDM4 KCNC3
ZDHHC11 HOXA2 RPS6KL1 BSCL2 ITFG2 APBB3 PRRT2 NUTM2D SULT1A2 SNAPC4 WNK4 MROH6 CIITA ATN1 BICDL1 UBALD1 WASH6P QRICH2 SLFNL1 SARS2 TRIM3 KMT2B ATAD3A MIGA2 DPP7
MMP23B RAPGEFL1 TYK2 LILRA4 SLC6A4 STAG3 NOL3 TDRD6 POLM ATP13A1 UBXN11 TAMALIN ADAM8 KCNAB3 QTRT1 LILRA2 FBXL8 ZGPAT TCAP GATD1 NAPRT HOXB3 NSUN5 CDK11A SLC9A3
HAUS5 IL11RA DENND4B TNPO2 PNISR SFI1 ASB16 TOP3B ANKRD23 TNK2 ARSA FHIP2B

Set: Up-regulated Genes In mutHtt Expressing HEK293 Cells GSE78928
Study: GSE78928
